CPC003 PC3 24H-cgp 71683 hydrochloride-10.0
Homo sapiens, Enrichr library LINCS L1000 Chem Pert

Set type: genes differentially expressed after treatment with a drug or compound
Resource: https://clue.io/

Up-regulated or higher (80):
PLCE1, CLN5, EPN2, PTK2B, DSG2, CCR9, GNB5, CBFA2T2, GTSE1, NAXD, ERBB3, GLUL, EDA, RPA2, EZH1, JUN, LOXL1, CBLL1, CHRDL1, PAX4, ABL1, CACNA1D, DSC2, SDHAF3, ACP2,
AKR1C2, CFAP45, CALM1, ASRGL1, CDHR1, DLGAP4, AK2, DCAF10, GRID2, ERLIN1, C5, HSD17B11, PDLIM1, CASP1, SNCA, CACYBP, ESR2, CXCL11, FERMT2, CRTAP, APOE, DSTNP2, ADO, ADH5, EP400,
CCND1, ACP1, NOTCH1, CIZ1, IDH2, KLHDC2, BATF, ATP11B, MAIP1, CORT, UNC93B1, CLPX, CCL25, CDH3, HERC5, TRAPPC3, COL8A2, PROS1, CLTA, DNMT3L, CCNA2, PRPH, LMO4, DSG1, CLCN7,
DPT, ABHD4, ARHGAP28, CA12, FAIM

Down-regulated or lower (87):
DCAKD FXYD7 GUCY1A2 ADCY1 EIF5A2 EIF4EBP1 ANKRD27 CCNK ANXA2 AURKA ATP8B4 DPP6 GABPB1 OXCT1 CDKL5 SIRAL2 KIFBP EED DEGS1 ASTN1 C2CD2 CASK DUSP3 ANKRD36BP2 FERMT2
DLX4 LAGE3 CACNA1I ANKLE2 ZC2HC1C ADGRE3 COBLL1 CD86 H2AC6 TNIP1 ALAD FRAT2 ESRRA RAI14 ATP5MJ KPNA6 ADAM5 TMEM242 CLSTN1 BTN3A1 DAXX AMD1 ENOPH1 CES3 FGFR2
ANXA3 ABHD2 LHCGR ZSCAN18 MYL9 COA1 FXYD3 ITCH ARL1 DUSP4 CD47 STAT5B ARHGDIB CDC16 OPLAH FRAT1 ATP6V1D GPX7 LRRC41 GMIP ACTB GBA1LP DBN1 ADAM3A CDH18
NTRK2 ATP2B2 GFI1B GNAS FOLH1 JMJD6 PSME2 ZSCAN2 IARS2 ASB1 AMH LYRM1
